# BRD-K31218318

Organism: Homo sapiens
Source: Harmonizome dataset LINCS L1000 CMAP Chemical Perturbation Consensus Signatures
Set type: small molecule perturbation
Association: gene-small molecule associations by differential expression of gene following small molecule perturbation
Measurement: gene expression by L1000 assay

Increased expression (314):
PDHX, DDIT3, PECR, TMEM131L, LIMK2, ALDOC, TBC1D8, SMAD3, VPS54, CYB561, BECN1, FAM174B, WDTC1, BZW2, CRLF2, APH1B, IDE, SLC35E3, DBT, TMEM184C, TESK2, HPS5, EFNA5, PGRMC1, STAT4,
OCA2, RARRES1, EHF, EML4, MPHOSPH10, SLC5A5, BCKDHB, APIP, VPS26C, RPS29, CBR4, ALDH3B1, CXADR, QSER1, AGPAT3, MON2, BMPR2, TASP1, PRRG4, SREBF1, CEP70, PAN2, ADCY6, PARP16, CTBS,
FOXC1, FXYD3, STON1, CSNK1A1, MTUS1, AGFG1, GADD45G, SLC25A16, NFKB1, SCMH1, BCL6, LSS, DUSP14, CLPB, TMEM47, CHD3, USP39, PRSS12, POGLUT1, CHST1, FIBP, PTPRF, ACAT2, RPS18, GMCL1,
ZNF467, HSPA4L, RPL41, PRRX2, H6PD, TNFAIP2, SLC23A2, CSTF3, PHF21A, DUSP22, ORC2, OPLAH, PPIG, SMC4, PLEKHS1, TMEM53, IL13RA1, DOCK4, KRR1, GAL3ST4, ARL6IP5, SECTM1, EXOSC9, MAP3K19, GFOD3P,
FAM171A1, USP16, SAP30, ACVR2A, RPL32, RPL23A, TBC1D9B, CCN6, RPS23, CCDC6, PTPRU, TBC1D8B, LPCAT3, RGP1, NTS, ITGB2, LZTS3, YIPF2, FGA, ODAD2, AMBRA1, N4BP3, BBS4, ACADSB, FRMD8,
RWDD2B, SCARB1, GTPBP8, INTS11, IFNGR2, KCNQ1, CPOX, TLR5, TTC17, GCFC2, CBR3, CPSF7, ST20, CD9, PRLR, SLC11A2, UBASH3A, TFCP2L1, COPZ2, MBD5, PRKD3, ENTPD6, INTS1, ICE2, SLC12A7,
PLAAT3, PIDD1, CDK2AP1, ANKZF1, PHOX2B, MAN1A2, RMND5B, CEP68, AOC4P, BIRC3, RFX5, DNAL4, PRMT2, MTIF2, ST8SIA4, PGRMC2, SSH3, UTP3, ANXA9, DR1, GABRP, USP46, BMP6, PHKA2, HILPDA,
PCGF2, FBXL7, TLCD3A, VSIG10, SIPA1, NINJ1, TMEM132A, ITGB8, PEX13, ENTREP3, SLC8B1, SPAG7, UBOX5, BCKDHA, RMND1, PDXK, PLD1, ROPN1B, FABP6, CTDSPL, PRPH2, TNK2, MAP9, ZBTB24, NEIL1,
MYRF, SUOX, DNAH3, PMAIP1, PPCS, ASCC1, IL15, DEPP1, APBB1, DAAM2, URB1, AQP5, KIAA0319L, AFTPH, TMEM134, RUNX3, MOCS2, CAMKMT, TM4SF1, SOCS5, RPSA, PPP1CB, IRAK4, PRRG1, GIMAP5,
KYNU, NAT10, NFIX, DDX50, RAMP1, MIS18A, CLGN, ARHGAP26, INSRR, ADGRL1, NSUN3, CHPT1, SRD5A3, SLC17A5, WHRN, NKIRAS2, MCCC1, MYCN, ELF5, CHMP2B, ANXA4, RASSF2, TP53I3, MAST4, JMJD7,
RPS26, CLOCK, PIK3IP1, LRCH4, NOAZFP, EYA1, PIK3R3, IL3RA, CD8B, PRPF38B, BMX, INSL4, PTCH2, DST, CLDN11, DCPH1, NECTIN3, KRT15, AGK, MBNL1, SBNO2, CROT, EXTL2, EPB41L1, LSM6,
MXD3, ABCA3, DHX57, ZNF350, TNFSF4, BST1, CCDC68, EPHA1, SUMO1, CCT6B, RBFOX2, CRTC1, CD151, PLA2G6, NDST2, OR7A5, AP1AR, NAXD, FGL1, RSRC1, PRKAR2B, NCOA1, PCDHA5, ZNF133, TJP3,
FKBP10, OXSR1, SIGIRR, VIPR1, KLHL27, KIAA0040, PBLD, PPFIA2, LRBA, PLCB2, NCAPD3, PACS2, ATAD2B, ATP6V1B1

Decreased expression (273):
GPX5, H2BC12, FMOD, CEBPB, MAP3K9, NRBP1, RHOA, GRIA2, NFASC, ST8SIA3, EDF1, CUTA, CYP4A11, OR7E24, CSNK2B, RAB7A, TAS2R13, SH3BGRL3, YWHAZ, ITGA9, TUBB6, PQBP1, TIMM17B, U2AF2, MARK3,
CSF2, KLF2, LIPG, CROCCP3, CTAGE1, MCL1, CFAP68, CYP2A6, TFE3, LINC00588, CTNNBL1, SLC26A3, ELMO2, COL17A1, VPS35, PFDN2, ZNF410, TIMP1, ZNF593, TPSAB1, BEAN1, TAS2R1, GSC2, TAGLN3, SLC25A6,
PPP1R11, CNR1, ERGIC3, HNRNPU, SSR4, SLCO2A1, NRIP3, NPVF, PPARD, SNRPA, PLEK2, EXOSC1, TRPC5, TBCA, ZNF250, SEL1L, BCAN, IL3, MYH11, DKK3, AMELX, STAU1, HLA-F, CYP3A4, RGS20,
MRPL4, CADPS, SPINK4, LAMC2, RTRAF, TPI1, GPR31, ZNF174, AMPD1, B3GALT5, SNRPF, ERP44, EIF3D, DGKI, ARPC3, BYSL, SAA3P, ADAMTS7, VPS28, FGF9, MYL12B, FZD10, IARS1, PAPPA2, GAN,
KBTBD2, MANF, UBA52, FBXW10B, LAMC3, MSTN, POPDC2, KISS1, OGDH, PTHLH, FTCD, TMC7, VLDLR, MAP2K7, TPMT, PAIP1, GEM, MED17, RAVER2, ZNF157, RRP9, ZBTB6, ZG16, GRM7, CHD2,
FMO5, PPP1R14D, AVL9, TXNRD1, PARK7, CA2, DPM3, PNMA1, ZCCHC4, NUP88, CDA, MAP3K5, RAP2B, HLA-G, CLIC1, SH3GL2, KCNJ10, OR3A2, M6PR, IFNA10, ZIC4, DSCR4, IFNA16, HLA-C, MAGEC3,
TBC1D29P, NID1, GCK, DAD1, AQP1, PAQR5, GATAD2A, GFOD2, ITGB1BP2, DHX35, TMEM59L, TGOLN2, GARNL3, NYX, RRP8, OR2B2, TAC1, PSMG2, CPA3, TAS2R9, CCL16, PNP, ZNF154, MEF2D, ACTR3,
AOX1, PANX1, SPARCL1, NDUFB4, CDK5RAP1, RASSF1, LINC00623, CAPZA1, PIGT, CDH13, CANT1, ZFP30, JUN, ARHGEF4, DYNC1H1, TBX4, UBFD1, MLXIPL, SEC61G, CNTN5, ATP5IF1, TNN, TUBA1B, PPP1R12B, TMEM115,
TUBB2A, PCDH11X, VENTXP1, CIAO2B, PID1, SNAP91, AHSA1, MSN, VCP, PLXNA2, CCNJL, MARCKSL1, FABP3, RNPS1, NARS1, CNDP2, PDIA6, TTC9, HTATSF1, CSN1S1, CST1, SNRPD3, KRTAP4-7, POU1F1, KCNA1,
PHB2, RRP15, CHMP4A, TLK2, OR1A2, NDUFS6, GSTM5, SCGB1D1, GSTK1, SDHB, MAP7D1, APEX1, RNF43, MAPKAPK2, FOXE1, CAPN9, GJA4, ARF1, RREB1, SPINK5, COPS3, OR2B6, SERPINB8, THYN1, TAF1A,
APOBEC1, ACO2, INTS9, BRD7, FXR2, COX4I1, B4GALT3, ZNF391, HLA-B, TFF3, ITM2B, IL33, CDH4, APRT, RNF187, CXCL14, ADAM7, CCND3, PDGFRB, SPO11, STAMBPL1, CHMP1A, PRSS8
